# CPC008 VCAP 24H-BRD-K14749055-10.0

Organism: Homo sapiens
Source: Enrichr library LINCS L1000 Chem Pert
Set type: genes differentially expressed after treatment with a drug or compound
Resource: https://clue.io/

Up-regulated or higher (18):
- ATN1 (atrophin 1)
- FOS (Fos proto-oncogene, AP-1 transcription factor subunit)
- NFIB (nuclear factor I B)
- FAM222B (family with sequence similarity 222 member B)
- ATP6V1C1 (ATPase H+ transporting V1 subunit C1)
- COG7 (component of oligomeric golgi complex 7)
- ITGBL1 (integrin subunit beta like 1)
- KRIT1 (KRIT1 ankyrin repeat containing)
- GPRASP3 (G protein-coupled receptor associated sorting protein family member 3)
- KNG1 (kininogen 1)
- ATP6V0E1 (ATPase H+ transporting V0 subunit e1)
- DICER1 (dicer 1, ribonuclease III)
- PLPP3 (phospholipid phosphatase 3)
- CALU (calumenin)
- AVEN (apoptosis and caspase activation inhibitor)
- BZW2 (basic leucine zipper and W2 domains 2)
- OTUB1 (OTU deubiquitinase, ubiquitin aldehyde binding 1)
- MPC2 (mitochondrial pyruvate carrier 2)

Down-regulated or lower (23):
- AFF1 (ALF transcription elongation factor 1)
- AK2 (adenylate kinase 2)
- ALG12 (ALG12 alpha-1,6-mannosyltransferase)
- APOC1 (apolipoprotein C1)
- ARHGEF16 (Rho guanine nucleotide exchange factor 16)
- CCDC85B (coiled-coil domain containing 85B)
- CLN5 (CLN5 lysosomal BMP synthase)
- DMP1 (dentin matrix acidic phosphoprotein 1)
- DNAJC4 (DnaJ heat shock protein family (Hsp40) member C4)
- FASTKD5 (FASTK mitochondrial RNA regulator 5)
- IPO9 (importin 9)
- LDB3 (LIM domain binding 3)
- NFIB (nuclear factor I B)
- PKLR (pyruvate kinase L/R)
- PRAMEF11 (PRAME family member 11)
- PRAMEF12 (PRAME family member 12)
- PROS1 (protein S)
- RASA1 (RAS p21 protein activator 1)
- REEP4 (receptor accessory protein 4)
- RPL18 (ribosomal protein L18)
- SOX11 (SRY-box transcription factor 11)
- SSTR3 (somatostatin receptor 3)
- ZNF839 (zinc finger protein 839)
